# BRD-A37704979_-666_HEPG2_6.0_h_10.0_um

Organism: Homo sapiens
Source: Harmonizome dataset LINCS L1000 CMAP Signatures of Differentially Expressed Genes for Small Molecules
Set type: small molecule perturbation
Association: gene-small molecule associations by differential expression of gene following small molecule perturbation
Measurement: gene expression by L1000 assay

Increased expression (36):
- DUSP6 (dual specificity phosphatase 6)
- SQSTM1 (sequestosome 1)
- FOSL1 (FOS like 1, AP-1 transcription factor subunit)
- HMGCS1 (3-hydroxy-3-methylglutaryl-CoA synthase 1)
- PLAU (plasminogen activator, urokinase)
- CD59 (CD59 molecule (CD59 blood group))
- DUSP5 (dual specificity phosphatase 5)
- DDX3Y (DEAD-box helicase 3 Y-linked)
- ADM (adrenomedullin)
- LTF (lactotransferrin)
- KDM5D (lysine demethylase 5D)
- AGTR1 (angiotensin II receptor type 1)
- LIF (LIF interleukin 6 family cytokine)
- KRT6B (keratin 6B)
- TNFSF10 (TNF superfamily member 10)
- HMGCR (3-hydroxy-3-methylglutaryl-CoA reductase)
- TM4SF1 (transmembrane 4 L six family member 1)
- CD24 (CD24 molecule)
- IER3 (immediate early response 3)
- FZD7 (frizzled class receptor 7)
- OSBPL3 (oxysterol binding protein like 3)
- EGR1 (early growth response 1)
- FABP7 (fatty acid binding protein 7)
- SPATS2L (spermatogenesis associated serine rich 2 like)
- 1060P11.3
- CLIC4 (CLIC family member 4)
- S100A6 (S100 calcium binding protein A6)
- EIF1AY (eukaryotic translation initiation factor 1A Y-linked)
- CYTL1 (cytokine like 1)
- ICAM1 (intercellular adhesion molecule 1)
- MAP7 (microtubule associated protein 7)
- ELK3 (ETS transcription factor ELK3)
- MSMO1 (methylsterol monooxygenase 1)
- SCRN1 (secernin 1)
- SOX4 (SRY-box transcription factor 4)
- SOD2 (superoxide dismutase 2)

Decreased expression (28):
- COBLL1 (cordon-bleu WH2 repeat protein like 1)
- SEMA3C (semaphorin 3C)
- COL7A1 (collagen type VII alpha 1 chain)
- FEZ1 (fasciculation and elongation protein zeta 1)
- CSTA (cystatin A)
- C2CD5 (C2 calcium dependent domain containing 5)
- GATA3 (GATA binding protein 3)
- DEGS1 (delta 4-desaturase, sphingolipid 1)
- ZNF331 (zinc finger protein 331)
- AQP9 (aquaporin 9)
- C5AR1 (complement C5a receptor 1)
- AUTS2 (activator of transcription and developmental regulator AUTS2)
- RNASE6 (ribonuclease A family member 6)
- SERPINA1 (serpin family A member 1)
- CYP4B1 (cytochrome P450 family 4 subfamily B member 1)
- NVL (nuclear VCP like)
- DHRS3 (dehydrogenase/reductase 3)
- HEATR1 (HEAT repeat containing 1)
- CEBPA (CCAAT enhancer binding protein alpha)
- CES1 (carboxylesterase 1)
- NR2F6 (nuclear receptor subfamily 2 group F member 6)
- FBP1 (fructose-bisphosphatase 1)
- NREP (neuronal regeneration related protein)
- XIST (X inactive specific transcript)
- EGFL6 (EGF like domain multiple 6)
- TAGLN2 (transgelin 2)
- AKR1C3 (aldo-keto reductase family 1 member C3)
- RGS1 (regulator of G protein signaling 1)
